PNU-0251126-4714
Homo sapiens, Harmonizome dataset CMAP Signatures of Differentially Expressed Genes for Small Molecules

Set type: small molecule perturbation
Association: gene-small molecule associations by differential expression of gene following small molecule perturbation
Measurement: gene expression by microarray

Increased expression (99):
FGD1, CCDC186, SLC5A2, THOC5, KCNG1, RTEL1, ZNF473, PIK3IP1, GINS4, NF1, SLC24A1, NME5, NEDD4L, OGFOD2, RFXAP, PCDHGA8, HNRNPM, ST3GAL2, PIP5K1A, CD1E, SMG1, CST6, LAMP1, MED25, MAP2K5,
TAF6L, RAD52, CFLAR, SRD5A3, SLC48A1, HCFC1, HAAO, MST1, CDC42EP2, DNAJA4, GPATCH2L, SPRED2, SLC23A2, DMP1, SLC7A11, UBQLN4, NEFM, ST3GAL5, IFT54, ACACB, PLCB2, PTP4A3, TIMELESS, PRDM2, HMOX1,
LRP2, GUSBP3, PDPR, MOCS1, IL5RA, FGF3, ABHD18, SCD5, ZMYND8, FMOD, ZBTB7A, RAI2, KLRC4, CYTH1, FOXN2, TIMM50, PCDHA6, SMIM14, NF2, RSL1D1, ATM, ANP32A-IT1, CD83, SUZ12P1, PAPPA2,
IL6ST, RALGPS2, ATN1, LEFTY2, KANSL1L, NR2E3, FZD5, NGLY1, RASGRP2, PARVB, MTHFR, ADCY2, PPIP5K1, CFAP410, CDC25C, LRRC40, CHRM3, GNG7, NRP1, RAB3B, IQCK, RNGTT, DOCK9, IFI6

Decreased expression (96):
- ZNF250 (zinc finger protein 250)
- FRS2 (fibroblast growth factor receptor substrate 2)
- SAMD9 (sterile alpha motif domain containing 9)
- SLC25A40 (solute carrier family 25 member 40)
- HSD17B14 (hydroxysteroid 17-beta dehydrogenase 14)
- SKI (SKI proto-oncogene)
- TENT5C (terminal nucleotidyltransferase 5C)
- NHERF2 (NHERF family PDZ scaffold protein 2)
- POTEKP (POTE ankyrin domain family member K, pseudogene)
- EXOC5 (exocyst complex component 5)
- RNF39 (ring finger protein 39)
- MAP3K2 (mitogen-activated protein kinase kinase kinase 2)
- MINDY1 (MINDY lysine 48 deubiquitinase 1)
- OTUB2 (OTU deubiquitinase, ubiquitin aldehyde binding 2)
- BHLHE41 (basic helix-loop-helix family member e41)
- TNFSF9 (TNF superfamily member 9)
- C21orf91 (chromosome 21 open reading frame 91)
- GNA13 (G protein subunit alpha 13)
- KREMEN2 (kringle containing transmembrane protein 2)
- ELSPBP1 (epididymal sperm binding protein 1)
- VIM (vimentin)
- LOC390998
- MTNAP1 (mitochondrial nucleoid associated protein 1)
- H2BC15 (H2B clustered histone 15)
- TNRC6B (trinucleotide repeat containing adaptor 6B)
- NEUROD1 (neuronal differentiation 1)
- GFPT2 (glutamine--fructose-6-phosphate transaminase 2)
- ARHGAP4 (Rho GTPase activating protein 4)
- USP20 (ubiquitin specific peptidase 20)
- FEM1C (fem-1 homolog C)
- CACNA1H (calcium voltage-gated channel subunit alpha1 H)
- SCML2 (Scm polycomb group protein like 2)
- LMO2 (LIM domain only 2)
- ITGA3 (integrin subunit alpha 3)
- TCTN2 (tectonic family member 2)
- LINC03124 (long independently transcribed non-coding RNA 3124)
- CENPO (centromere protein O)
- FILIP1L (filamin A interacting protein 1 like)
- ARHGEF17 (Rho guanine nucleotide exchange factor 17)
- OR2F1 (olfactory receptor family 2 subfamily F member 1)
- CYP4F11 (cytochrome P450 family 4 subfamily F member 11)
- CNKSR1 (connector enhancer of kinase suppressor of Ras 1)
- OVGP1 (oviductal glycoprotein 1)
- HOXC8 (homeobox C8)
- HDAC5 (histone deacetylase 5)
- TPRA1 (transmembrane protein adipocyte associated 1)
- TRPC5 (transient receptor potential cation channel subfamily C member 5)
- PEX26 (peroxisomal biogenesis factor 26)
- FLJ21369
- R3HCC1L (R3H domain and coiled-coil containing 1 like)
- KPNA5 (karyopherin subunit alpha 5)
- RAB3IL1 (RAB3A interacting protein like 1)
- TEAD3 (TEA domain transcription factor 3)
- MRPL41 (mitochondrial ribosomal protein L41)
- NALF1 (NALCN channel auxiliary factor 1)
- BPNT2 (3'(2'), 5'-bisphosphate nucleotidase 2)
- ENO2 (enolase 2)
- ZDHHC11 (zDHHC palmitoyltransferase 11)
- ABHD17B (abhydrolase domain containing 17B, depalmitoylase)
- CLIC2 (CLIC family member 2)
- HAMP (hepcidin antimicrobial peptide)
- WDR62 (WD repeat domain 62)
- A4GALT (alpha 1,4-galactosyltransferase (P1PK blood group))
- NOL10 (nucleolar protein 10)
- TMPRSS2 (transmembrane serine protease 2)
- ZNF804A (zinc finger protein 804A)
- SP1 (Sp1 transcription factor)
- RAB3D (RAB3D, member RAS oncogene family)
- TMEM212 (transmembrane protein 212)
- STRN (striatin)
- PKD1L1-AS1 (PKD1L1 antisense RNA 1)
- EGLN3 (egl-9 family hypoxia inducible factor 3)
- TIGD6 (tigger transposable element derived 6)
- POM121 (POM121 transmembrane nucleoporin)
- AFF4 (ALF transcription elongation factor 4)
- ACBD4 (acyl-CoA binding domain containing 4)
- KRT31 (keratin 31)
- KLF13 (KLF transcription factor 13)
- CUZD1 (CUB and zona pellucida like domains 1)
- C22orf46P (chromosome 22 open reading frame 46, pseudogene)
- TAF15 (TATA-box binding protein associated factor 15)
- TCTN1 (tectonic family member 1)
- VASH2 (vasohibin 2)
- SNTA1 (syntrophin alpha 1)
- DEF6 (DEF6 guanine nucleotide exchange factor)
- RELB (RELB proto-oncogene, NF-kB subunit)
- GADD45G (growth arrest and DNA damage inducible gamma)
- ATP8B2 (ATPase phospholipid transporting 8B2)
- NAA80 (N-alpha-acetyltransferase 80, NatH catalytic subunit)
- SNAPC2 (small nuclear RNA activating complex polypeptide 2)
- HSPB6 (heat shock protein family B (small) member 6)
- CILK1 (ciliogenesis associated kinase 1)
- N4BP3 (NEDD4 binding protein 3)
- FGF23 (fibroblast growth factor 23)
- IPO8 (importin 8)
- DNALI1 (dynein axonemal light intermediate chain 1)
